# AF-81-IV73_10uM

Organism: Homo sapiens
Source: Harmonizome dataset NIBR DRUG-seq U2OS MoA Box Gene Expression Profiles
Set type: drug perturbation
Association: gene-drug perturbation associations by differential expression of gene following drug perturbation
Measurement: gene expression by RNA-seq

Dose=10uM, Acetazolamide, Carbonic Anhydrase Type XIII Inhibitors;Carbonic Anhydrase Type II Inhibitors;Carbonic Anhydrase Type VI Inhibitors;Carbonic Anhydrase Type XV Inhibitors;Carbonic Anhydrase Type XIV Inhibitors targeting AQP4, CA1, CA2, CA3, CA4, CA5A, CA6, CA8, CA11, CA12, CA5B, CA14, CA10, CA13 (Novartis, 1986)

Increased expression (6):
MYL6, TIMM8B, RPL28, TNNT1, KRT17, CDC20

Decreased expression (1):
- FBXW7 (F-box and WD repeat domain containing 7)

Link: https://pubchem.ncbi.nlm.nih.gov/compound/1986
